Set: CPC001 PC3 6H-bd 1063 dihydrochloride-10.0
Species: Homo sapiens
Database: Enrichr library LINCS L1000 Chem Pert
Set type: genes differentially expressed after treatment with a drug or compound
Resource: https://clue.io/

Up-regulated or higher (88):
FAM149B1, IQSEC3, PATJ, ITPR1, IGF1R, LAIR2, ABCC8, MOG, GYG2, DOCK9, TBC1D1, COCH, CCND2, TBX10, IPO9, DBI, PPP1R14B, REEP4, PGAM1, DNMT1, RETREG2, P2RY13, NPEPL1, CD163, CLU,
PRR14, SYNRG, NPRL3, PRPF18, CEP104, INO80B, XRCC4, AOX1, SOX11, HMBS, PTMA, KRT31, NCR1, PKLR, INTS9, TM4SF1, CYP2R1, OSBPL7, MSX1, DPF2, SFRP1, POU3F2, HSPG2, NQO2, ANK2,
TAPBPL, SOS2, CXCR4, BCL6, ABI2, ASB4, SERPINB13, MARS1, MEST, PRDM2, ESYT1, DEFB1, CDC42EP1, IFNA2, PLEKHH3, CHAC1, HAVCR1, ADGRG1, EBNA1BP2, ITGA4, KCNQ2, CNOT8, DTNA, PSORS1C2, ETAA1,
B9D1, HUS1, CSK, BAG3, CAPNS1, RPA1, ARID4B, IL27RA, CD320, RREB1, IFNAR1, IL6ST, FMO5

Down-regulated or lower (24):
- ABCF3 (ATP binding cassette subfamily F member 3)
- AP1M2 (adaptor related protein complex 1 subunit mu 2)
- ARFIP1 (ARF interacting protein 1)
- ASF1B (anti-silencing function 1B histone chaperone)
- BAIAP2 (BAR/IMD domain containing adaptor protein 2)
- BEX4 (brain expressed X-linked 4)
- CADM4 (cell adhesion molecule 4)
- CBL (Cbl proto-oncogene)
- CCDC33 (coiled-coil domain containing 33)
- CD81 (CD81 molecule)
- CEP97 (centrosomal protein 97)
- CHRNB1 (cholinergic receptor nicotinic beta 1 subunit)
- CLN3 (CLN3 lysosomal/endosomal transmembrane protein, battenin)
- CRK (CRK proto-oncogene, adaptor protein)
- DNASE1L1 (deoxyribonuclease 1 like 1)
- DPY19L2P2 (DPY19L2 pseudogene 2)
- DYRK1B (dual specificity tyrosine phosphorylation regulated kinase 1B)
- HEBP1 (heme binding protein 1)
- HLA-DMA (major histocompatibility complex, class II, DM alpha)
- LDB3 (LIM domain binding 3)
- MAPKAPK5-AS1 (MAPKAPK5 antisense RNA 1)
- NTRK2 (neurotrophic receptor tyrosine kinase 2)
- TLR4 (toll like receptor 4)
- VPS28 (VPS28 subunit of ESCRT-I)
